# PRKACB knockdown 96h A375

Organism: Homo sapiens
Source: Enrichr library L1000 Kinase and GPCR Perturbations
Set type: genes differentially expressed after knockdown, knockout, mutation or overexpression of the named gene
Resource: https://clue.io/

Up-regulated or higher (300):
IL1B, LCMT2, SPATA31F2P, FOXE3, PIN1P1, PDCD6, CLCN7, TMSB10, GPR75, GON4L, KLF17P1, PLA2R1, LRRC41, TRAK1, DNAJC4, OR2J2, UNC45A, TNP2, LGALS13, TECTA, CFAP46, PPBPP2, EXOC7, IGKV1D-8, IFT140,
ELK4, F2RL3, GPR37L1, NIPAL3, PPIL6, PAGE1, DNAAF8, EXOSC1, ADCY9, SGCD, FRAS1, DNAJC28, SQSTM1, EPHA5, MAGEB4, HTR1E, TAS2R9, PRAF2, STX4, USP49, CHRNA4, PTTG2, PQBP1, MEGF6, TTC39A,
CIZ1, LAMA1, FKBPL, CACNA1F, CSNK1G1, INPPL1, NHERF4, ARHGEF38, SPATA31C2, SHANK1, IDUA, KLHL20, VIM, MVP, CYP2U1, S100A6, KIF25-AS1, AFF2, PSORS1C1, SYN3, GHSR, TAF1B, GSTM4, SLC25A42, THPO,
PFKFB2, GPATCH3, ACKR5, HTR7, FLJ11710, LOC441204, SMPD1, KCND1, MAGEF1, ZNF510, CALCOCO1, H3C6, APBB2, B3GALT1, FBXL8, RENBP, PAX4, H2BC21, BTBD7, FOXO4, GTF3C5, RBM41, LINC00652, TEX13A, CABP2,
ZNF80, IBA57, POFUT2, SOCS1, MLLT1, TFE3, GPR173, IFT54, FAT1, MTNR1A, PACC1, AVPR1A, CTAGE11P, GP5, TUBB7P, SLC8A1, C13ORF41, USP53, ANKRD40CL, ARAF, KCNE1, SNX13, LOC100093698, GALR2, ZBTB22,
ZSWIM8, FRMPD4, HEXIM1, JAK3, CRYBA1, EIF3F, GRTP1, MAGEB3, ZPR1P1, ZNF44, PARVA, ANKRD12, DRD3, HEXA-AS1, ID2, MTM1, SCN2B, SLC34A1, CALCR, USP27X, NAGLU, CEP104, PSG3, SEMA3D, GLP2R,
ABCC9, LINC00472, CCDC71, ELOA2, PHF3, KISS1, MEP1B, STK38, TREH, UBXN1, NRDE2, STUB1, MTCH1, STX6, C3orf36, UBR2, MAN1B1, HNF1A, PSG9, TBC1D22B, PGPEP1, GPR68, P2RX3, LDHB, ACOT11,
ADAMTS6, EMX1, ZKSCAN4, SLC12A3, HEXA, ZNF224, PPARA, DIAPH2-AS1, RGS6, CSPP1, NFKB2, LOC257152, C5AR2, KIAA1654, DHDDS, PLOD3, TSGA10, TRPM1, PDE6C, BTN2A2, CRACDL, GTF2H1, TRIM48, NR2E3, BEST1,
SLC30A4, ZC2HC1C, IGH, EFNA2, SNTG2, CPTP, LOC92249, PRDM9, GABARAPL3, PPP4R4, KCNJ3, PDZD7, AP4E1, MC3R, SYF2, SUPT7L, PHF20L1, SMG7-AS1, MR1, ITSN2, CRYGB, ERC2-IT1, GPR32, APC, TEX41,
MYH14, LILRB5, GNAT3, CNNM2, NEU2, WDR45, RRAGB, PCDHGA11, OR2F1, OR7E19P, MGC2889, ALX3, TCL6, PSG6, MEAK7, N4BP1, CCDC93, ALAS1, PLA2G2F, MIR622, CCR3, DDB2, CDK2, SIGLEC8, EFCAB6,
KEAP1, MMP24, BTF3P11, SSTR5, ZBTB40, VENTXP1, IFNW1, DNAH9, DNAI2, CA5B, GRN, GOLGA1, MSH4, MROH9, GUCY1A2, PI4KB, IQCK, KCNJ13, RNLS, CEP135, LOC100294145, TULP1, PHKG2, CDH8, OMP,
ZZEF1, GTPBP10, FER1L4, GUCA1A, ZNF215, TPP1, CHST5, P4HTM, CCDC33, TSC2, ZFYVE26, ANKRD53, CFAP44, S100A13, SPACA1, RAB40A, H4C7, HCG4, TRPC5, NPVF, PACS1, KCND2, GJA9, OCM2, P2RX6

Down-regulated or lower (300):
ABCB8, ABCE1, ACLY, ACSM1, ADH5, ADSL, AGXT, AKAP3, ALDH3B2, ANAPC1, ANXA7, APBA1, APOC4, APOE, ATAD3A, ATAD5, ATG10, ATP6V0A2, AURKA, AURKB, BAZ1B, BCL2, BCL2L10, BIRC5, BLMH,
BMP8B, BUB1, BZW1, C22orf31, C6orf15, CACTIN, CALD1, CCNA2, CCNF, CCT8, CDC23, CDC25C, CDK1, CDKAL1, CENPA, CENPO, CFHR2, CHAF1B, CHRNB4, CINP, CLDN11, CMC2, CNOT9, CNTRL, COPB2,
CPN1, CRYGC, CSE1L, CYP20A1, DARS2, DDX23, DDX46, DDX54, DHX15, DKC1, DSCC1, DTNB, DUS2, DUS4L, DUSP12, EEF1A1, EEF1G, EIF4EBP1, ERCC8, EXOSC2, F10, FAM110D, FAM182B, FAM76A, FAM86C1P,
FANCA, FASLG, FASTKD2, FASTKD4, FBXO41, FOXP3, G3BP1, GART, GCGR, GEMIN2, GGTLC2, GLMN, GLOD4, GLUD2, GOLT1B, GPN1, GPR50, GRAP2, GRK6, GSK3A, GTPBP3, GTSE1, GYPB, H3-4, HAT1,
HCFC1, HEATR1, HMGB1, HMMR, HNRNPDL, HNRNPU, HUWE1, HYDIN, IFNA6, IL12A, IMPDH1, INO80D, IRS4, ITCH, JPT2, KALRN, KANK2, KCNJ14, KIF15, KIF18B, KIF4A, KIR2DS5, KRT31, KRT35, KRTAP1-3,
KRTAP2-4, KRTAP5-8, KSR1, LBR, LECT2, LIG3, LINC01558, LOC100130331, LOC730227, LRRC20, LZTS1, MAP7D3, MASP2, MATR3, MCM10, MCRS1, MDN1, MELK, MIEF1, MIS18A, MLL4, MPHOSPH6, MPP2, MRPL19, MRPS22,
MRPS35, MRPS7, MTNR1B, MYL7, NCAPG, NCAPH2, NDC1, NDUFS1, NECTIN1, NF2, NFIL3, NLE1, NOL12, NOLC1, NUP155, NUP188, NUP205, NUP214, NUP85, NUP93, OCLM, OPN1SW, OPRM1, OR10J1, OR6A2,
PA2G4, PAFAH1B2, PAICS, PARP1, PCBD1, PDS5A, PES1, PGRMC1, PHAF1, PHGDH, PITPNB, PITX3, PKMYT1, PMS2P2, POLE, POLR2I, POT1, PRAMEF11, PREX2, PRKAG2, PRORP, PSME3, PTGES3, PTPN11, PUS1,
PXMP4, QPCTL, R3HDM1, RAB27A, RANBP1, RASGRF1, RBFA, RBM19, RBMS2, RFC3, ROS1, RPA1, RPL12, RPL13A, RPL23A, RPL24, RPL27, RPL37, RPL41, RPL6, RPL9, RPLP0, RPLP1, RPS12, RPS13,
RPS15A, RPS2, RPS27, RPS29, RPS4X, RPSA, RRP7A, RRP8, RTCB, RUVBL1, SAE1, SCARB1, SCNN1G, SDHB, SEPTIN7, SF3B3, SFT2D2, SGPL1, SLC17A2, SLC22A14, SLC2A4RG, SLC2A8, SLC39A9, SLC66A3, SMARCC1,
SMARCD2, SMG6, SMG7, SMIM8, SMO, SNRPA1, SRPX2, SRSF10, SRSF3, STAMBP, STMN3, SUV39H1, SYNCRIP, TADA2A, TAF4, TAS2R7, TBCD, TBL1Y, TCOF1, TERF2IP, TEX28, THOC5, TMCO1, TMEM109, TMEM209,
TOP3A, TPT1, TRAIP, TRAP1, TRIP13, TSPAN6, TUB, UBE2C, UBE2N, UBE3A, UBOX5, UCHL5, UCK2, ULBP1, UMPS, VAPB, VDAC1, VWA7, WDR12, WDR4, XKR8, XRCC6, YKT6, ZBTB32, ZNF280B
